Ro-25-6981
Homo sapiens, Enrichr library LINCS L1000 Chem Pert Consensus Sigs

Set type: genes differentially expressed after treatment with a drug or compound
Resource: https://maayanlab.cloud/sigcom-lincs/#/Download

Up-regulated or higher (247):
A2M, ACP5, ACVR1, ADAMTS1, ADCY1, AFP, AGT, AHSG, AKR7A2, ALB, ALDH1A2, APOA2, APOB, APOH, AQP3, ARG2, ARHGEF7, ARMC9, ARMCX5, ARNT2, ATMIN, ATP5MG, ATP5PB, ATP6V1D, BET1,
BEX4, BLNK, BTBD1, C3, C4BPA, CAAP1, CAMSAP2, CASP2, CCDC47, CD1E, CD200, CD40, CD74, CEACAM7, CEMIP, CHIC2, CHN1, CKB, CLCA1, CLCA4, CLDN10, CNOT8, COBLL1, COG2, COL6A3,
COPS7A, COXFA4, CPB2, CPE, CST6, CXADR, CYP4B1, DBI, DCT, DEFA5, DHCR24, DIPK1A, DLK1, DPYSL3, DUOX2, E2F8, ECM1, EDNRB, EFR3A, EIF5A, EIF5B, ELOVL6, EMP1, ESR1, F5,
FGA, FGB, FGFR2, FGFR3, FGG, FKBP4, FN1, FRZB, FZD10, GABRP, GDF15, GMPR, GNAS, GOT2, GPATCH8, GPM6B, GPNMB, GPR19, GPR87, GREB1, GTF2E1, HAT1, HEPH, HEY1, HHEX,
HMG20B, HOXB2, HSBP1, HSPA4, IFITM1, IFITM3, IL27RA, IPO13, IRF6, IRF8, ITIH2, JAG1, KCNJ16, KCNN2, KCNS3, KRT13, KRT15, KRT5, KRT6A, KYNU, LEF1, LEFTY1, LMOD1, LPAR6, LUM,
MAF, MAGEA3, MAN2A1, MAOA, MAP2K6, MGP, MICU2, MMADHC, MMP7, MOB4, MPZL2, MREG, MUC16, MYH11, NAA50, NDN, NEDD9, NNMT, NPTX2, NPY1R, NUP85, NYNRIN, ORC4, OSBPL11, OSBPL3,
P3H2, PANK3, PCMTD2, PCSK1, PDCD10, PDGFRA, PDLIM5, PHACTR2, PHLDA2, PHTF2, PLA1A, PLEKHA5, PLIN2, PLPPR1, PMEL, PMP22, PNOC, PPL, PPP1R3C, PPP3R1, PRAME, PRDX2, PRKD3, PSMD14, PTGIS,
PVALB, QPCT, RAI2, RBX1, RDH11, REV1, RGS5, RHCG, RNASE6, RNF128, RREB1, S100A7, SALL1, SCD5, SCEL, SCUBE2, SELENOP, SEMA5A, SERINC5, SERPINA3, SERPINF1, SETBP1, SEZ6L2, SFPQ, SFTPD,
SGK1, SHROOM2, SLC38A2, SMARCA1, SMC1A, SNX10, SNX4, SOAT1, SPARC, SPARCL1, SPOCK1, SPON1, SPRR3, SPRY1, STARD7, STEAP1, STX7, TACSTD2, TBL1XR1, TBPL1, TBX3, TCF4, TFAP2C, TFPI, TFPI2,
TFRC, TGFBI, THBS2, TIMP3, TLR4, TM4SF1, TMEM41B, TMT1A, TMX4, TNC, TNFRSF11B, TRAPPC2L, TRIB2, TRIM2, TRPS1, TSC22D2, TXNDC9, UBE2N, UNC50, VAMP8, VSNL1, ZBED5

Down-regulated or lower (248):
TTLL7, CD69, BCL2A1, U2AF1, GATM, CAPN2, SELENOW, ACTN4, INSR, PILRB, CXCL10, NAT1, BTN3A3, DDX3Y, CDC25B, IVNS1ABP, HOMER3, FCGR3B, SULT1C2, DGKZ, FNDC3B, RGS1, PLAAT4, SLC2A5, CTSG,
INHBA, LY75, EPB41L3, SCO2, FCGR2A, GRK5, G0S2, PROCR, GPR88, AKR1C3, RTN3, ACOT9, CXCL9, NPR3, CAV2, IRF1, PLD3, ACKR3, NMRK1, ANK3, PCSK5, CUEDC2, RNF167, SLC39A8, CLDN15,
CCL4, IFT20, TWIST1, FCGRT, LRCH4, BEX1, GZMA, FSCN1, GCNT1, PIK3IP1, MS4A3, TYMS, SCRG1, CRLF1, PRDX4, PSMB9, BTN3A2, TNFAIP6, ELANE, SGCB, CXCL3, COMP, PCNA, PPP2R5E, F8,
CAV1, TSPAN3, DIXDC1, MMP9, EPN2, TSC22D3, SLC75A1, PLXNA3, AKAP12, ENPP4, KDM5D, ARHGAP25, SAP30, PPA1, BCL3, ACAT1, STK17A, PSTPIP2, TMC5, CAVIN1, CDC20, AGR2, FLNA, CSRP1, ITGB4,
FYB1, OPTN, FBP1, CST7, HSPA4L, UAP1, TMEM14A, VNN1, AK1, NKG7, IKZF1, HLA-G, ALDH18A1, C1QA, FPR1, IDS, FOXD1, CRAT, ERBB2, PCYOX1, CXCL13, ALDH1A1, CCL5, PDE4DIP, RAB14,
GALNT6, MARCKS, NDRG1, AGAP1, IL2RG, TAP1, CD8A, STUB1, ANXA3, SLAMF7, LYZ, PIP, TM7SF3, IL7R, SOX9, CDHR5, TMEM100, ZNF91, ENOSF1, CITED2, MSRB2, CEACAM8, PCLAF, AZU1, TARP,
PTGES, AZGP1, MACROD1, MGAM, CIAO3, TSPAN8, CLGN, STN1, PNMA2, APOL3, GBP1, ARPP19, GFI1, IL32, TPBG, BASP1, ERAP2, P4HB, PLAUR, MYRF, CTSS, CSF2RB, TMEM176B, EFNB2, IL15,
C1QB, BMP2, BCR, BIRC3, MXRA7, LCP2, AREG, PENK, TKT, LGALS3BP, PAN2, SAMSN1, OSBPL1A, TCP11L1, PRTN3, GNB2, ABCG1, ADA2, SIX1, MVP, CLEC11A, ALOX5AP, ITPR3, RFK, IGFBP6,
PCBP4, ARHGAP22, BTN3A1, KLF2, S100A12, HLA-C, GZMK, PLSCR3, RRAGD, PLCB3, BMI1, HLA-E, JMJD6, MAST2, TLR2, PHYH, CASP7, ANO1, TYMP, VEGFA, C3AR1, ACTN1, KLF5, IL15RA, THBS4,
TOX, ARG1, RHOC, ANXA6, PFKL, IFRD2, WDTC1, CAMKK2, RPL10, GDPD5, CDA, C5AR1, SYNE1, STK38, RABAC1, CA12, PSMB8, RAB40B, TXN, SPATS2L, WSB1, PLEKHJ1, GLG1
